Organism: Homo sapiens
Source: Enrichr library HDSigDB Human 2021
Set type: gene signatures collected for Huntington's disease research
Resource: https://www.hdinhd.org/

Genes (730):
EPB41L3 MAB21L1 AMPD3 SLC4A8 TMCC3 USP27X RANBP6 HNRNPA1 RHPN2 IRS2 PTPRF ZMYND8 UTP15 KLHL23 LINGO4 LIX1 ZRANB3 LMNA TCEANC KCNN3 TMEM158 NAB1 PTPRU SYNE3 UBTF
TCF7L2 LMBR1 IL2RB GATA2 RHOBTB3 AP3B1 SLC26A4 MAP3K1 HUNK ANKRA2 AHNAK CCDC92 ENGASE AP3M2 G2E3 BCAP29 TMT1A PRKCE DGKH DBN1 ARHGEF28 PTPN9 MCC RPS6KA6 HMOX1
CACNA1C SHC1 RRAS2 NCAPD2 BTG2 PLP2 MMD UNC5B PER2 ASCL1 ID1 SLC2A14 CYB5R4 AGTR2 MTCL1 ACTN1 H2BC10 NSMCE4A SGSM2 RPA1 FEM1B PCBP3 ACLY CIT OLFM1
TSPAN1 A4GALT XPO1 TM4SF1 SRRM4 CEP41 FNDC3B BMP7 UPRT TPM4 SLC36A1 HDAC5 TMEM51 CXXC5 NUDT4 FAR1 H2BC21 STAT3 PDE10A KPNA2 FBXO22 G0S2 SLC7A14 ATG7 CDK6
ORC1 PGBD5 SLC2A1 IQSEC3 ZDBF2 IL4R CCL7 SEZ6L PLXNB1 SDK2 ESCO2 ATCAY SYT17 ETV5 CXXC1 APOBEC3D CITED2 ZFAND3 GABPB2 DSCC1 UTP18 HES1 HMGN2 MAML3 INTS3
PPP1R13B ABLIM2 TMEM209 FANCI SLC16A10 DOCK4 TEAD1 TPX2 ACAT1 SYT14 PKNOX1 PATZ1 CENPP IWS1 VEGFA RASD2 C2CD4A TBL1XR1 HOXC9 FOXC1 ARHGAP29 HIVEP1 ARNT2 REM2 CKAP2L
H2BC11 GBE1 MED24 CEP55 HAUS2 GMPPA SEZ6 PELO GRAMD1B DUSP5 DISP2 NOL4L DPYSL5 PRPF40B CENPE ARHGEF3 SAP30 MAGIX TUB C2CD4B CLMN ANO6 MAN2A1 CDC6 CHAT
YY1 ZFPM1 CKAP2 MCM8 CASZ1 FEV ZNF780B RARA DBH CYB561 LNPEP CCNE2 EFNB1 LEF1 SLC16A1 DNMT3A TBC1D7 MCAM MAB21L2 FLRT1 RASA3 KATNBL1 PIK3R5 TLX2 BRINP2
EPB41L4A ZEB1 SASS6 SERPINE1 SLC39A14 HELLS DTL TOP2A ZBTB14 ZNF25 AKAP11 KIF3A FZD5 ZFAND6 ANLN TRPC3 CYP2B6 PTPRR ATP7A CIC AP3S1 GPKOW CCNYL1 NAV1 METTL3
CDH22 TP53I11 HOXB4 ARC DDX42 DRAM2 TBL1X ARL6IP6 KCNMB2 VAPB UHRF1 FAH H2BC4 CCDC14 STAC ADNP CDT1 MYO1B ERRFI1 SOCS2 H2BC7 CASP8AP2 APOBEC3G MIDN RHEB
PLK3 RRBP1 MCM3 WDR76 FIGNL1 MKLN1 RAPGEF5 HM13 ZNF319 GPR22 GPR137 CCNYL2 NSG2 NRCAM ARHGAP23 LEO1 CCNA2 DOC2B ID3 ZDHHC5 CD24 DAB2IP TOPBP1 RORC USP37
TTC12 CCDC112 EBF1 CACUL1 ZMAT3 RAB3C NCOA5 NRIP1 XKRX UNC79 ATP2B4 VGF BUB1B SHB MAZ HIPK2 BCL2L1 ATP6V1B2 KRT7 PLCB4 APOBEC3B APOBEC3H GRK5 TGFB3 PLXNA4
CTBP2 RPH3AL CENPN SAXO6 IGBP1 PC MAN1A2 KIF11 DUSP1 DDIT4 GSE1 TBX4 STC2 CAPN2 APOBEC3F FAM162A KCNJ18 PCDH1 RBP4 ASIC4 ENAH CDC14C PGAP1 CCDC22 LRRC42
PHOX2A KCNK3 MARK2 IKBKB TLE3 ZMIZ1 RHPN2P1 PRKCA NREP PIGW CDON DGKZ RBMS3 TBC1D16 SMC1A TMEM74 KCNC4 ETV4 FBXO5 SYP ACTR3B TEF DYRK2 TTK RPH3A
CALD1 CYGB TSPAN18 AXIN2 LHX4 KIF26B MAPKAPK2 VEZF1 TBX20 GNAQ PTCH2 POLB FBXO45 ARL6IP1 ADD3 FAM222A A3GALT2 EPHA8 PDE9A CDO1 GK2 ARVCF STARD6 NUAK2 RHOB
HAND2 TBL2 RBL1 FAM163A STAG2 SEMA4C ARID2 KIF26A P2RY12 HMGN5 KLF10 CCNE1 NOC4L H2AC4 ITGA1 RIMS4 FGF11 TSHZ1 TMPO CUEDC1 IRF2BP2 CHGB LONRF3 ALCAM YPEL2
SDC4 KIF14 TSLIG1 ZNF445 AFF1 SPRY4 SEMA4D CHAC1 NCALD CHRNB4 LRRC45 DLD NFATC2 FOS DNAJB13 MIS18A ST8SIA1 CENPU H2AC8 SSBP3 FAM89A PGM2 SH3GL3 PHC2 CLPX
LZTS1 FOXO6 KIF18A WDHD1 MYBL1 MEST CCNYL3 ROBO1 ORC6 CYTH3 OLFM3 GLUL ANKRD6 GPCPD1 ZW10 ZNF780A GOLGA7B EFR3B KCNMA1 ATAD2 CHRNA5 CBLN1 CADM1 SLC22A25 GMFG
ITPK1 USP2 CYP20A1 ADCYAP1R1 KLF2 H2BC18 GALNT3 PASK CHRFAM7A AZIN1 SHANK2 DDC PTGES2 SNRK RHOQ FFAR1 SLC2A3 EML5 SEC61B EZR TIMELESS ADAM23 SRGAP3 ABHD2 ACTN2
TRIM24 SKA1 CEND1 RCOR2 TNPO1 TONSL PIAS1 TLN2 INA ZFP36L2 PARP2 FRA10AC1 SCN3B KRT8 GPR108 NFKBIA USP12 TUFT1 TMEM132E OSBPL3 SLC22A9 RET ARHGAP26 STK32C MDGA1
RYR2 TRIM36 FITM2 DUS4L SGPP2 SLC6A2 DNAJB6 HNRNPM CCL2 YME1L1 KNTC1 GABPB1 RAB11A LPL ZNF185 PDE3A ZIK1 MYO5A RACGAP1 HEY1 SLC39A6 HNRNPA1L3 TM4SF4 TCF4 OGDHL
WEE1 NR4A3 ARFIP1 STAT6 MEX3A AGL HOXC8 IFNGR1 NIN AP1S3 KNL1 PRUNE2 RYBP GATAD2B EBF3 NGFR CCNY DKK3 BOC VAV2 TBC1D8B SPA17 PRPH TNS3 SLC22A10
NCOR2 EML4 SCUBE1 CCNB1 CELF3 AGO2 REEP5 QRSL1 POR BDKRB2 MAP3K5 P2RY13 CBLL1 FAM111A CDK8 RNF34 CDC14B CERK KLF13 STK24 KIF20B FOXJ3 PARVA SIK1 TMEM64
PPFIA2 ANKH RCAN1 VAT1L SMG7 IVD PLAT KCNH3 ZBTB20 DHX9 PTBP3 PHRF1 LYST NRN1 NR4A1 FKBP15 FAM167A KCNQ3 SLCO3A1 CHTOP CLCN5 NFIB LRRC1 OR8K5 RRM2
CLPB SLC38A1 SLIT3 IRF2BPL BCL2L11 SERTAD4 EFCAB7 SYT1 KCNJ12 TOB1 SIRPA CREB3L2 ERI1 FAM171A1 IL20RA SLC31A1 KRAS PRC1 GABRB3 PLXND1 IFT172 ADM KIF4A APOOL GRIN2C
SCG2 SIRPG KRT18 LCN2 BHLHE41 NUP107 SNAPC1 GLCCI1 CD9 SLC7A8 RAP1GAP2 USP6NL BHLHE40 ZNF326 RNF217 EGFR PRPS2 RIIAD1 GALNT6 GCH1 DPYSL3 LRRC75A CDC25B NAPB HAND1
LRRC8C DESI1 INPP5A KAT7 OR9I1 HNRNPA1L2 FRMD4A MAFB EPAS1 SH3RF1 FMNL1 TRMT6 HOXB2 TNRC18 RAB27A CBLL2 ATP1A1 NUF2 BPIFA2 ELK3 SNAP91 RGS9 ZNF469 SPRED2 ZC3H4
ABHD5 KIF4B ACSL1 H2BC8 PTPN18 H2BC6 NRG2 S100A6 THY1 SLC4A11 CENPL NUCB2 CAPN5 DIXDC1 LPCAT2 GPD2 CCND1 ZNF467 NCAPG2 SKIL ASPM CSNK1G3 CBX4 SMC2 FAM204A
GABBR2 SLBP SPIN1 FOXO3 CREB1 KCNG2 SLC35D3 USP3 SIPA1L2 BPIFB1 LRIG2 CHD3 H2BC5 HEATR5A CPLX2 WDR33 DRG1 MYCN SIRPB1 BARD1 HMGB2 INSM1 EXOSC10 CHRNA7 MBD1
MARVELD2 IGBP1C PPFIBP2 SYTL4 TBL1Y

Gene set: Genes Up-Regulated In Non-Induced PC12 Cells Vs Induced Q74 PC12 Cells Both Treated With Vehicle GSE119557
Study: GSE119557
